Gene set: AA-09-HG96_10uM
Species: Homo sapiens
Database: Harmonizome dataset NIBR DRUG-seq U2OS MoA Box Gene Expression Profiles
Description: Dose=10uM, Pentoxifylline, Chitinase Inhibitors;TNF-alpha Production Inhibitors;Phosphodiesterase Inhibitors targeting PDE4A, PDE4B, TNF, PDE5A, CHIA (Novartis, 4740)
Link: https://pubchem.ncbi.nlm.nih.gov/compound/4740
Set type: drug perturbation
Association: gene-drug perturbation associations by differential expression of gene following drug perturbation
Measurement: gene expression by RNA-seq

Increased expression (140):
FAU UBC RPL38 RPLP2 S100A2 RPS27 ROMO1 RPL37 RPL28 RPS15 PSMB6 RPS3 MZT2B RPS21 UQCR11 PSMB3 RPS29 POLR2L TMSB10 C19orf33 NDUFA11 GADD45GIP1 S100A9 RPL37A RPL18A
LGALS1 RPS2 MT1E MZT2A RPL35A COX6B1 FTL S100A6 RPSA BLVRB UQCR10 NME1 DTYMK RPL31 LAGE3 TAF10 NDUFS7 LRRC75A SSR4 RPS5 NDUFB7 COX6A1 ETFB ATP5F1E ELOB
CENPX MT2A PFDN5 ATOX1 BOLA2B RPS9 RPS19 RPS18 OAZ1 RPL18 IFITM3 GUK1 MFSD2B COX8A POLR2F RNASEH2C MRPL14 RNF181 RPL15 NDUFAF8 EIF3K ECI1 MRPL52 NDUFS8 RPLP0
DNPH1 NAA38 NDUFB10 NDUFA3 RPL41 PSMC3 SSNA1 ZNF593 UBB PSME2 MYL12B UBA52 UPP1 RPL13A MLF2 RPL35 NDUFA13 NDUFB11 C12orf57 KRT18 TIMM17B PAGE2B UBL5 LAMTOR4 BCL7C
SNRPD2 POLR2I SELENON ZNRD2 SNU13 TMEM109 GSTO1 HSPA8 NDUFA9 PTGES3L-AARSD1 HMGA1 FES UQCC3 PDLIM2 PSMA7 ERGIC3 VEGFB DNASE1 AURKAIP1 MRPL41 MRPL36 MRPL13 UQCRQ A1BG CHURC1-FNTB
RACK1 PRDX5 PTGES2 HDGF TMBIM6 MRPL40 FKBP2 NF2 RBP1 LINC02762 SNRPE RPL36 PSMB4 RPL19 TSTD1

Decreased expression (42):
- ZNF740 (zinc finger protein 740)
- POTEF (POTE ankyrin domain family member F)
- PPM1G (protein phosphatase, Mg2+/Mn2+ dependent 1G)
- ATP6V0C (ATPase H+ transporting V0 subunit c)
- MYL6 (myosin light chain 6)
- ACTN1 (actinin alpha 1)
- MCM3 (minichromosome maintenance complex component 3)
- MAGED1 (MAGE family member D1)
- HNRNPD (heterogeneous nuclear ribonucleoprotein D)
- PCBP1 (poly(rC) binding protein 1)
- VPS72 (vacuolar protein sorting 72 homolog)
- NFKBIA (NFKB inhibitor alpha)
- DNAJC11 (DnaJ heat shock protein family (Hsp40) member C11)
- HNRNPA2B1 (heterogeneous nuclear ribonucleoprotein A2/B1)
- TLN1 (talin 1)
- KPNB1 (karyopherin subunit beta 1)
- SF3B6 (splicing factor 3b subunit 6)
- PRPF19 (pre-mRNA processing factor 19)
- SF3B4 (splicing factor 3b subunit 4)
- MAGEA4 (MAGE family member A4)
- DNMT1 (DNA methyltransferase 1)
- STIP1 (stress induced phosphoprotein 1)
- PPP2R1A (protein phosphatase 2 scaffold subunit Aalpha)
- UBAP2 (ubiquitin associated protein 2)
- COL1A1 (collagen type I alpha 1 chain)
- NONO (non-POU domain containing octamer binding)
- PHGDH (phosphoglycerate dehydrogenase)
- TARDBP (TAR DNA binding protein)
- KIF5B (kinesin family member 5B)
- LRRC37B (leucine rich repeat containing 37B)
- PRAME (PRAME nuclear receptor transcriptional regulator)
- HNRNPAB (heterogeneous nuclear ribonucleoprotein A/B)
- PSMF1 (proteasome inhibitor subunit 1)
- ANXA5 (annexin A5)
- TXNDC5 (thioredoxin domain containing 5)
- CPA4 (carboxypeptidase A4)
- RBPJ (recombination signal binding protein for immunoglobulin kappa J region)
- APEX1 (apurinic/apyrimidinic endodeoxyribonuclease 1)
- YBX1 (Y-box binding protein 1)
- RBFA (ribosome binding factor A)
- STYXL1 (serine/threonine/tyrosine interacting like 1)
- NCK2 (NCK adaptor protein 2)
